# Screening Polyi Cerulein-Induced Ap GSE119844 1

Organism: Mus musculus
Source: Enrichr library RNAseq Automatic GEO Signatures Mouse
Set type: genes differentially expressed between conditions of a GEO RNA-seq study

Up-regulated or higher (250):
1810009J06Rik, Aaas, Abcc3, Acsl5, Actb, Actg1, Actn1, Adam8, Akr1b8, Ankrd10, Anxa2, Anxa3, Apaf1, Apobec3, Por, Arhgef2, Arpc1b, Arpc2, Arpc4, Arrdc1, Atf3, Atp6v1b2, Bax, Bltp3b, Bnip5,
Btg2, Capg, Capn1, Capn2, Capn5, Capns1, Ccdc71l, Ccl2, Ccl9, Ccng1, Ccr2, Cd14, Cd44, Cdc42, Cdh1, Cfl1, Chil3, Chmp4b, Cldn3, Cldn4, Cldn7, Clic1, Clu, Col3a1, Cstb,
Ctnna1, Ctsb, Ctsl, Ctss, Ctsz, Cttn, Cxadr, Cxcl16, Cyb5r1, Defb1, Dst, Dstn, Egfr, Eif6, Elovl6, Eno1, Epcam, Erbb3, Esd, Esyt1, Ethe1, Exoc4, F11r, Fat1, Fbn1,
Fbxw11, Fbxw9, Fdps, Flna, Flnb, Flot1, Ftl1, Gclc, Gm15280, Gm2663, Gm5641, Gnai2, H2-D1, H2-K1, Hmga1, Hmgcs1, Hmgn1, Hmgn2, Hmox1, Hsp90aa1, Hspa1b, Hspb1, Idh1, Ier3, Ifih1,
Ifrd1, Il13ra1, Il4ra, Iqgap1, Itgav, Itgb4, Itpkc, Jpt1, Junb, Kitl, Klf6, Krt18, Krt19, Krt20, Krt8, Ldha, Lgals1, Lgals3, Lgmn, Lhfpl2, Lmna, Lonp1, Lpin2, Lyz2, M6pr,
Map1lc3a, Marcks, Mboat1, Mcm6, Met, Mpzl3, Msmo1, Msr1, Mvp, Myh9, Myl12a, Myl12b, Myo1c, Myo9b, Nckap1l, Nectin2, Nes, Nfkb2, Nrp1, Ocln, Oga, Osmr, Parp14, Perp, Pfn1,
Phlda3, Phldb2, Pkm, Plin2, Plp2, Plpp2, Pmm1, Pnp, Polr2f, Ppfibp1, Ppp4c, Procr, Prrg4, Cap1, Prxl2c, Psmc1, Psmd1, Psmd14, Psmd2, Psmd8, Psme1, Psme2, Pvr, Ralgps2, Ran,
Rars1, Rcan1, Rela, Relb, Rnf213, RP24-560O24.2, Rsad2, Rtn4, Sat1, Sbno2, Sdc1, Serpina3n, Serpinb1a, Serpinb6a, Serpinb6b, Serpinb9, Serpinh1, Spp1, Shisa4, Slc38a1, Slc39a1, Sox4, Sptlc2, Sqstm1, Srsf1,
Srxn1, St14, Stbd1, Sulf2, Tagln2, Taldo1, Tap1, Tap2, Tapbp, Tbrg1, Tgfbi, Tgif1, Tjp1, Tjp2, Tkt, Tmc5, Tmem43, Tmsb10, Tmsb4x, Tnfrsf12a, Tnip1, Tor1aip2, Tpd52l2, Tpm1, Tpm3,
Tpm4, Trp53inp1, Trpv6, Tspan1, Tuba1b, Tuba1c, Tubb2a, Tubb4b, Tubb5, Txn1, Txnrd1, Ube2i, Vat1, Vcan, Vcl, Vmp1, Vwa5a, Wdr1, Xpo1, Zc3hav1, Zfand2a, Zfp52, Zmat3, Zwint, Zyx

Down-regulated or lower (250):
Fgl2, Gstm1, Egf, Sardh, Try4, Herpud1, Edem1, Selenbp1, BB114814, Lcmt1, Sfxn2, Hmgcs2, Ces1d, Hpn, Gm14740, Reps2, Acadsb, Ivd, Pdia2, Edaradd, Hibadh, Pim3, Cuzd1, Aldh6a1, Fxyd1,
Amy1, Man2a1, Serp1, Pnlip, Notch1, Ints6l, Hgfac, Adhfe1, Nucb2, Fem1a, Bhlha15, Hsd17b13, Gcat, Nat8f1, Ahcy, P2rx1, Glp1r, Fbxo31, Nudt4, Cckar, Amy2a4, Cpn1, Gpt, Hs3st3b1, 6430548M08Rik,
Cpa2, Selenop, Elapor1, Tmt1a, Amy2a2, Tcf25, Rap1gap, Sox6, Kyat3, Mat1a, Fat3, Hamp2, Mmut, Gpsm1, Akap19, Amy2b, Prodh, Serpini2, Lyrm9, Aldh7a1, Dbt, Ggh, Snd1, Magt1, Gorasp2,
Ak3, Ankrd24, Gstm2, Zbtb16, Pah, Pbld2, Hdac11, Apip, Qsox2, Vtn, Tc2n, Sycn, Gcnt1, Tbccd1, Tent5c, Cth, Gpr137b, Slc39a5, Nnt, Kif1b, Gucd1, Pycr1, Hyou1, Prdx4, Gp2,
Azgp1, Ntn1, Lpl, Nphs1, Etfb, Tff2, Aass, Ric1, Ssr4, Edem2, Dnajc3, Tead2, Gls2, Acat1, Btbd3, Kif21a, Pik3r1, Ech1, Appl2, Mpv17l, Arl4a, Ssr1, Cpb1, Dixdc1, Erp27,
Lman1, 1810018F18Rik, Brsk2, Pccb, Homer2, Ero1b, Sec11c, Ubr2, Klk1b11, Lifr, Reg3d, Myo16, Sesn1, Cdc50c, Pxmp4, Sostdc1, Iqgap2, Tmed11, Ctrl, Msrb1, Abca1, Aldh9a1, Sel1l, Sord, Nipsnap2,
Sdf2l1, Gpam, Glul, Bmal1, Thrb, Vldlr, Chst2, Zg16, Prom2, Plcb1, Pcmtd1, Larp1b, Etfa, Foxred2, Acss1, Smpdl3a, Isoc2a, Ppp4r4, Tfdp2, Camk1d, Sgpp1, Gamt, Coq8a, Vmn2r9, Bmp3,
Gm18594, Aldh18a1, Pcca, Aldh1a7, Trabd, Ppic, Klf9, Sypl1, Hook1, Slc35h1, Pnliprp2, Clps, Slc38a5, Ggt1, Cst3, Spcs3, Cyp39a1, Deptor, Kcnd3, Adk, Cldn10, Derl3, Dtx1, Gnmt, Sdr9c7,
Pde6a, Tmed6, P4hb, Klf15, Ranbp3l, Amy2a1, Aqp12, Arhgdig, Ghr, Bckdha, Pde8b, Galnt6, Tram1, Gatm, Cela2a, Cdcp3, Ccpg1, Cel, Vmn2r-ps21, Rgs11, Ehhadh, Retreg1, Pik3c2g, Slc27a1, Rnase1,
Sgk1, Ctrc, Bcat2, Trappc9, Bnip3, Gramd1b, Aldh2, Atf6, Eda, Gid4, Fkbp11, Ces1e, Klb, Slc16a7, Casp9, Ppib, Acvr1c, Slc7a2, H1f0, Gpt2, Os9, Myrip, Aldh1l2, Amy2a3, Bckdhb

Study: GSE119844
